Set: GPR115 knockdown 96h HT29
Species: Homo sapiens
Database: Enrichr library L1000 Kinase and GPCR Perturbations
Set type: genes differentially expressed after knockdown, knockout, mutation or overexpression of the named gene
Resource: https://clue.io/

Up-regulated or higher (300):
GRIK2, NTSR2, KCNJ5, HOXA5, ATP4B, CABP5, RNF122, UTP18, CHIA, CHRNA2, NFE2L2, SBSPON, ANGEL1, OR1G1, RNF13, MTF1, APAF1, C1orf216, NDUFAF5, FCGR2C, HYMAI, SMARCA5, KRTAP5-9, BCL10, NOP16,
FLJ20712, MCUR1, KDM6B, SLC66A3, CLCN2, PSMG1, DOCK5, HNRNPDL, AIFM1, KCNJ10, TNK1, WNT16, BTNL3, HS3ST1, TTC1, PEX10, ZNF84, KRT83, PPIH, SUGCT, ERCC4, LONRF3, HERC4, NTM, PTGES3,
DDX28, AHCY, ACTR8, NHLH1, LUZP4, C13ORF41, PRPF3, SLC1A2, CTDP1, CNTLN, TMEM212, DFFB, TRIM15, GRIK5, CHRNA10, POU4F2, CAMTA1, CDKN2A, MC5R, RGS12, TNFAIP8, KBTBD11, OR7A17, KLHL36, LOC100131825,
ZNF613, SCN10A, RPL28, SLC22A2, GABRA3, BCKDHB, GPR45, GART, NEUROD4, C6, MAEA, PILRB, OR7C2, RPAIN, LIM2, TNR, ZSCAN16, CLCN4, DRICH1, MTF2, TPH1, CCDC82, MRPS22, MMP25, SNU13,
IKZF4, RING1, RPS8, STX2, YIPF4, RPS2P45, ENOX1, GPR176, TBCB, CALML4, GFM1, MED31, SPINT3, ALDOAP2, CRLF2, KAT8, PTPRJ, IST1, LPO, NPC1, HECW1, MMP19, PTPN12, TNIP2, DNAJA4,
FSTL4, RGS6, NFKBIB, DDX31, ASIC1, DLD, SEC13, FASLG, ATP6V1B2, VSX1, EXOSC5, CCR2, ZNF529, CPNE7, IGF2R, TXNDC9, KCNMA1, PPAN, TAAR3P, DRD5, RAD51B, HSPBAP1, EPHA3, BCL2L14, ZNF263,
ASL, RPS23, LOC100505870, IRS4, ITPA, ZFY, MC2R, MTHFD2, ABCG4, PAPOLA, STK4, BBS10, SLCO1A2, SLC38A10, CNTN2, ME1, CLDN16, PTAFR, HNRNPA2B1, KIR2DS5, OPCML, CCT3, TBXT, DKFZP434C153, POLR3D,
SIAH1, ZSCAN12, PARK7, NOL12, CNKSR2, USE1, TRPM3, BRCC3, TSPY1, SLC5A7, TIAM2, LOC100130331, PKN2, AMFR, STAG3L4, PTCD3, PRDM1, IL23A, WWP2, RAB40B, MYC, TNFRSF10C, HLA-DRB4, NR6A1, ENPP1,
LARS1, TGM2, PKIG, NLE1, MYH15, CCL16, URI1, UBE2D1, STX6, GK, EFCAB6, ATG10, ARR3, HS3ST3B1, SPIN1, ACSL4, DDX23, CXCR5, ANTXR1, PLPP2, SLC35H1, DIAPH2-AS1, RPL13, TMEM147, ZMIZ1,
ZSCAN5A, GPR32, TAS2R16, EIF4E2, TARS1, ELP3, ERN2, LAMA4, ZNF197, GOLGA8A, NCSTN, TEX14, RAB2A, DRP2, SEC22B, USP29, TASL, HSPA1L, ITGAX, PITX2, ZFAND6, BMP8B, FAXDC2, JAM2, METTL1,
DAB1, TLR8, CCN3, PCBP3, NR1I2, UQCRFS1, ZNF419, CDX1, RPS17, FLRT1, PKP4, OCRL, GNG7, TGFBRAP1, ARHGEF11, AKAP6, SPRYD7, ADAMTSL3, AKIRIN2-AS1, PCDH1, RNF7, HDAC11, NET1, F2RL1, MGC12488,
GATAD2A, CD101, NDUFAF7, TNFRSF10D, PDCD5, NSUN7, ZNF236, KIR3DL3, PTPRT, DUS1L, ZBTB11, TRMO, CD300C, DYNC1LI2, DGCR11, RHOBTB1, RAB9A, PDE1C, ACOX3, ACR, NUDT7, SUMO4, CSN3, RBKS, DPP6

Down-regulated or lower (300):
ACTR3B, ADRB1, ALDH5A1, ANKRD2, AP4M1, APOF, ARFGEF1, ARID3A, ASGR1, ASIC3, ASMT, ATAD2B, ATP2B3, ATP6AP1, ATP8B4, BAG4, BCAP29, BRD9, C10orf95, C22orf46P, C5orf22, C8G, CABP2, CACNA1G, CALCR,
CAMK4, CAT, CAV2, CBR4, CCKAR, CCL2, CCR10, CD247, CD44, CDC25B, CDC45, CDCA8, CDH4, CDK1, CDK16, CDON, CDS1, CELSR1, CERT1, CFAP298, CFAP46, CHD5, CHPF, CLOCK, CNOT2,
COL11A2, COX16, CPSF7, CRADD, CRYGB, CSNK1G1, CSRP1, CUTC, CYP2A13, CYP2A7P1, DCHS2, DDX39A, DGCR8, DHX16, DNAJC13, DND1, DOT1L, DPF1, DPY19L1P1, DRD4, DYNLT1, EEF1A1, EFL1, EHD3, ELP5,
EMILIN1, ENTREP3, EPO, ERC2-IT1, ERICH1, ERMAP, ESPL1, ESRRB, FAM86C1P, FASTKD2, FBXL18, FCHSD2, FDPS, GALR2, GAPDH, GBA3, GDNF, GIPR, GIT2, GLIPR1, GLRX3, GNG13, GOLGA2P5, GPN2, GRM1,
GSTT1, GTSE1, H2BC14, H2BC3, H3C3, HOXD11, HOXD13, HPX, HS2ST1, HS6ST1, HSF1, ICOSLG, IDH1, IFT25, IGFBP5, IL11RA, IQCE, ITGA3, ITPKB, KCNAB3, KCNC4, KLF13, KPNA6, KRABD4, KRT9,
LARS2, LDB1, LEMD3, LHX1, LHX5, LINC01963, LLPH, LOC100288594, LRFN3, LRIT1, LRRC14, MADD, MAGI2, MAN1A2, MAPKBP1, MBOAT7, MKRN7P, MMP11, MMP24, MMS19, MNX1, MPL, MRPL19, MRTFB, MTERF4,
MTSS2, MYH11, MYH7B, MYO10, MYO5A, NCALD, NCKAP1L, NDUFS3, NFYA, NHLRC2, NMRK2, NOL10, NPR2, NR1H3, NRF1, NRG2, NRSN2, NUBP1, NUP214, NXPH4, OCA2, OPA1, OPRM1, OR10C1, OR12D2,
OTUD7B, PACRG, PAQR4, PCDHGA11, PDE1B, PEX14, PGAP6, PHF2, PI4KA, PISD, PIWIL2, PLEKHH3, PMCH, POFUT2, POLD1, POU3F3, PPID, PPM1A, PPM1G, PPP1R12A, PPP1R26, PPP2CB, PPP3CB, PRCP, PRKAA2,
PRKAR2B, PRKCG, PRPF31, PSG2, PTPN3, PTPRCAP, PTTG1, RAD51D, RAD54L, RASGRF1, RBM34, RFPL2, RFWD3, RHOC, RIBC2, RNF25, ROS1, RPL19, RPL3L, RPLP2, RPS10, RPS13, RPS24, RXRA, SACM1L,
SAFB2, SARAF, SCRIB, SDHA, SDHAP1, SDHB, SEC24B, SERPINA7, SETDB1, SFTPC, SHANK2, SHARPIN, SIDT1, SIL1, SIX5, SLC25A28, SLC2A4RG, SLC4A5, SLC5A4, SLC5A6, SLC61A1, SLC9A2, SMAD6, SMARCC2, SMU1,
SNRNP27, SNX15, SPTBN4, SRGAP3, ST13, ST8SIA2, SYT17, TACSTD2, TAF1B, TAF2, TAFAZZIN, TALDO1, TBL1Y, TBX19, TBX2, TEDC2, TELO2, TG, TIMM23, TK1, TLE1, TLX2, TM9SF3, TMCO1, TMEM156,
TMEM41B, TOP2A, TRANK1, TRAV8-3, TRIM9, TRMT9B, TROAP, TRPV2, TSR2, TTLL3, UBE2D3, UBE2I, UBE2L3, UBE3C, UCP1, USP25, VPS54, ZDHHC11, ZDHHC13, ZMYM3, ZNF202, ZNF460, ZNF576, ZNF652, ZNF7
